Organism: Homo sapiens
Source: Enrichr library LINCS L1000 Chem Pert Consensus Sigs
Set type: genes differentially expressed after treatment with a drug or compound
Resource: https://maayanlab.cloud/sigcom-lincs/#/Download

Up-regulated or higher (247):
ACOT7 ACTA2 ADA2 ADD3 AK4 AKAP12 AKAP7 ALOX5AP AMACR ANXA6 AOC1 AQP3 ARFGAP3 ATP11B ATP1A1 ATP5MC2 ATP5PD ATP6V1B2 AUTS2 B4GALT6 BAALC BBOX1 BIN1 BIRC5 BLM
CAPN3 CAPRIN1 CAPZB CCNA2 CD83 CFI CHEK1 CHRNA5 CLCA1 CLDN10 COCH COXFA4L2 CRYBG1 CTSH CXCL8 CYB5A CYFIP1 DAB2 DACH1 DAZAP2 DBI DEFA6 DEFB1 DEPP1 DHFR
DIPK1A DLST DRC9 EEF1D EIF5 ENC1 ENO1 EYA1 FABP7 FAIM2 FAM107A FCGBP FCGRT FERMT1 FEZ1 FGFR3 FOXC1 FOXG1 FXYD2 FXYD6 GATM GFAP GGA1 GGH GINS1
GJA1 GNA13 GNAI1 GNAQ GPI GPM6B GPX2 GSTA4 GSTP1 HIPK3 HIRA HLA-DQA1 HLA-DRB1 HMGCS2 HOPX HPGD HSP90AA1 HSPA2 HSPA8 HSPD1 ID4 IDH2 IGFBP2 IGFBP5 IKBKE
IL13RA2 IL32 IVNS1ABP KCNJ16 KIF18B KLF9 KRT1 KRT5 KRT6A LCP1 LEF1 LGR5 LMNB1 LMO4 LONP2 LRP4 LRRC59 LRRN3 LTA4H LYN LZTS3 MAL MAN1C1 MAPK1 MARCKS
MCOLN1 MGP MGST3 MID1 MKNK1 MMP12 MOXD1 MPO MRPS16 MSRA NDP NDRG2 NES NFKB2 NMB NPR3 NR3C1 NRIP3 NUDT11 NUDT21 NUP85 NUSAP1 OLFM4 OXA1L P4HA1
PAMR1 PCNA PDE4B PDGFC PER1 PFDN5 PFKP PGAM1 PGD PHLPP1 PI3 PKM PKP1 PLBD1 PNMA2 PRKAG1 PRKCH PRPF4 PSMD3 PTGDS PTGIS PTN PTTG1 PTX3 RAD23B
RBP1 RHOB RHOC RNASE1 RNF167 ROBO1 RPL14 RRM2 RTL8C S100A10 S100A2 S100A7 S100A9 SAXO6 SCN3A SELL SERPINA1 SERPINB2 SERPINB5 SFN SFTPA2 SIRT3 SLC16A1 SLC16A4 SLC17A3
SLC27A2 SLC2A5 SLC35E3 SLC37A4 SLC3A1 SLC4A4 SLC7A7 SNRPE SORD SORL1 SPATS2L SPP1 SPRR1B SPRR3 SRC SRSF1 STAC SYT11 TAGLN2 TARP TKTL1 TMEM176A TMEM176B TMEM47 TMT1A
TMX4 TNC TNIK TRAF1 TREM1 TSPAN7 TSPAN8 TUBA1A TUBA4A TUBB TUBB2A TUBB3 TUBB4B TYMS UBE2C UCHL1 USH1C VAMP8 VCAM1 XRCC6 YWHAH ZNF22

Down-regulated or lower (245):
ABCC5, ABCG1, ACAT1, ACTA1, ADAT1, ADGRG6, ADH1B, ADIPOQ, AIM2, AKR1C2, AMDHD2, AMIGO2, AMPD1, ANGPTL2, ANKRD11, ANXA3, APOB, ARHGAP29, ASPH, ASS1, ATP2A3, ATP6V1D, AZGP1, BAD, BCL2L1,
BIK, BMI1, BRD4, C2CD2, CA2, CALHM2, CAP2, CAV1, CAVIN1, CCN1, CCN2, CCR2, CD36, CDIPT, CDK7, CDKN1A, CEMIP2, CFB, CFD, CFH, CHAC1, CHMP4A, CKM, CLDN3, CLEC2B,
CLIC5, CLPX, CNIH4, COL15A1, COL4A5, COL4A6, COL6A2, CPB1, CTSL, CXCL9, DAAM1, DAXX, DCLK1, DEGS1, DHCR7, DLD, DLK1, DNAJB6, DPT, DPY19L4, DUSP11, E2F2, EEF1A2, ELK3, EMC7,
ENPP1, EPB41L4B, EPHA2, ESR1, EVI2A, EXT1, FABP4, FADS3, FBN1, FGL2, FHL2, FKBP4, FUT1, FUT8, FZD2, FZD6, G3BP1, GAS6, GPC3, GPNMB, GRB14, GREM1, HACD2, HHEX, HMG20B,
HMGCS1, HMOX1, HOMER2, HSD17B2, HSPB3, IFI27, IFI44, IFI6, IFRD2, INHBB, INPP4B, IPO13, IRS1, ISG20, ITGAE, JCHAIN, KLK5, KRT18, KRT19, KRT7, KRT8, KRT81, L1CAM, LAMA5, LAMB1,
LAT2, LCN2, LDB1, LDLR, LGALS3BP, LIMK2, LMO2, LRRC15, LY6E, LYZ, MAN2A1, MCUB, MFAP2, MFAP5, MGLL, MLPH, MOK, MRPS30, MTDH, MTERF3, MTRR, MUC16, MUC6, MX1, MYL2,
MYOF, NEK7, NPEPL1, NPY1R, NUAK1, NVL, P2RX5, P2RY14, P4HTM, PAFAH1B1, PDGFRL, PDLIM3, PDPK1, PIEZO1, PLAAT3, PLIN1, PLK2, PLPP2, PLXNC1, PODXL, POU2AF1, PPARG, PPP1R1A, PRKX, PROM1,
PRSS8, PTP4A3, PXDN, RAI2, RAP1GAP2, RETREG1, RGS16, RGS19, RGS5, RND3, RTN1, RTN2, RUFY1, RYBP, S100P, SCGB1D2, SCGB2A1, SCGB2A2, SCUBE2, SECTM1, SERPINA5, SEZ6L2, SFRP1, SHC1, SLC1A5,
SLC30A1, SLC38A1, SLC7A5, SLPI, SNAP25, SPHK1, SPON2, SPR, SPRY1, STK17A, SYT1, TAX1BP3, TBC1D9, TBK1, TCTA, TES, TFF1, TFF2, TFPI2, TGFB1, THBD, THBS4, TM9SF3, TMEM158, TMPRSS3,
TNFRSF12A, TNFRSF17, TNNI2, TNNT1, TNNT3, TPBG, TRIB3, TRPS1, TSPAN15, USP3, VAMP1, VEGFC, VLDLR, VTN, VWF, YIPF3, ZMPSTE24, ZNF12, ZNF217, ZNF706

Gene list: Voriconazole
